Organism: Homo sapiens
Source: Harmonizome dataset CMAP Signatures of Differentially Expressed Genes for Small Molecules
Set type: small molecule perturbation
Association: gene-small molecule associations by differential expression of gene following small molecule perturbation
Measurement: gene expression by microarray

Increased expression (100):
- SFTPB (surfactant protein B)
- RMND5A (required for meiotic nuclear division 5 homolog A)
- HCN4 (hyperpolarization activated cyclic nucleotide gated potassium channel 4)
- WSB1 (WD repeat and SOCS box containing 1)
- DTX2P1-UPK3BP1-PMS2P11 (DTX2P1-UPK3BP1-PMS2P11 readthrough, transcribed pseudogene)
- RND1 (Rho family GTPase 1)
- MPZ (myelin protein zero)
- SNTB1 (syntrophin beta 1)
- HLA-DQB1 (major histocompatibility complex, class II, DQ beta 1)
- PLA2G6 (phospholipase A2 group VI)
- RNASEL (ribonuclease L)
- SLC12A4 (solute carrier family 12 member 4)
- MAPK11 (mitogen-activated protein kinase 11)
- CSF1R (colony stimulating factor 1 receptor)
- SAFB (scaffold attachment factor B)
- SPRED2 (sprouty related EVH1 domain containing 2)
- MIOS (meiosis regulator for oocyte development)
- RNF122 (ring finger protein 122)
- MRTFA (myocardin related transcription factor A)
- ANGPT4 (angiopoietin 4)
- FUBP1 (far upstream element binding protein 1)
- CA9 (carbonic anhydrase 9)
- PRB3 (proline rich protein BstNI subfamily 3)
- TCP10L3 (t-complex 10 like 3 (pseudogene))
- AICDA (activation induced cytidine deaminase)
- CAMK2B (calcium/calmodulin dependent protein kinase II beta)
- AKAP6 (A-kinase anchoring protein 6)
- CNNM4 (cyclin and CBS domain divalent metal cation transport mediator 4)
- NRCAM (neuronal cell adhesion molecule)
- APBB1 (amyloid beta precursor protein binding family B member 1)
- KLK7 (kallikrein related peptidase 7)
- CSF1 (colony stimulating factor 1)
- PCDH1 (protocadherin 1)
- ANGPT1 (angiopoietin 1)
- SPIDR (scaffold protein involved in DNA repair)
- SYT11 (synaptotagmin 11)
- HHIPL2 (HHIP like 2)
- CCR1 (C-C motif chemokine receptor 1)
- ZNF334 (zinc finger protein 334)
- GPR17 (G protein-coupled receptor 17)
- NPTX2 (neuronal pentraxin 2)
- IL1RN (interleukin 1 receptor antagonist)
- SLC22A14 (solute carrier family 22 member 14)
- RAP1GAP (RAP1 GTPase activating protein)
- RPH3A (rabphilin 3A)
- GALNT8 (polypeptide N-acetylgalactosaminyltransferase 8)
- HSF1 (heat shock transcription factor 1)
- PPIL2 (peptidylprolyl isomerase like 2)
- IGHG1 (immunoglobulin heavy constant gamma 1 (G1m marker))
- PDE4B (phosphodiesterase 4B)
- ABCG4 (ATP binding cassette subfamily G member 4)
- TSC2 (TSC complex subunit 2)
- ARVCF (ARVCF delta catenin family member)
- GPR161 (G protein-coupled receptor 161)
- SOS2 (SOS Ras/Rho guanine nucleotide exchange factor 2)
- MTRF1L (mitochondrial translation release factor 1 like)
- DCAF11 (DDB1 and CUL4 associated factor 11)
- RNF43 (ring finger protein 43)
- TNKS (tankyrase)
- TRIM29 (tripartite motif containing 29)
- PDLIM5 (PDZ and LIM domain 5)
- CYTH3 (cytohesin 3)
- N4BP2L2-IT2 (N4BPL2 intronic transcript 2)
- THOP1 (thimet oligopeptidase 1)
- TCF3 (transcription factor 3)
- PRLH (prolactin releasing hormone)
- PTPRB (protein tyrosine phosphatase receptor type B)
- ADH7 (alcohol dehydrogenase 7 (class IV), mu or sigma polypeptide)
- EDIL3 (EGF like and discoidin domains 3)
- ANAPC13 (anaphase promoting complex subunit 13)
- PPARD (peroxisome proliferator activated receptor delta)
- ESRRG (estrogen related receptor gamma)
- SARM1 (sterile alpha and TIR motif containing 1)
- CACNG4 (calcium voltage-gated channel auxiliary subunit gamma 4)
- MYO9B (myosin IXB)
- SMAD5-AS1 (SMAD5 antisense RNA 1)
- FAM76A (family with sequence similarity 76 member A)
- PLCD1 (phospholipase C delta 1)
- TMEM176A (transmembrane protein 176A)
- ENPP2 (ectonucleotide pyrophosphatase/phosphodiesterase 2)
- MAGEA5P (MAGE family member A5, pseudogene)
- TBX1 (T-box transcription factor 1)
- ASPSCR1 (ASPSCR1 tether for SLC2A4, UBX domain containing)
- AR (androgen receptor)
- PTPRU (protein tyrosine phosphatase receptor type U)
- RIMS3 (regulating synaptic membrane exocytosis 3)
- UPK3B (uroplakin 3B)
- ESS2 (ess-2 spliceosome associated protein)
- TPSAB1 (tryptase alpha/beta 1)
- TMT1A (thiol methyltransferase 1A)
- SMPX (small muscle protein X-linked)
- ZNF500 (zinc finger protein 500)
- CSF2RA (colony stimulating factor 2 receptor subunit alpha)
- PAWR (pro-apoptotic WT1 regulator)
- HOXC11 (homeobox C11)
- SULT2B1 (sulfotransferase family 2B member 1)
- H2BC3 (H2B clustered histone 3)
- DBNDD1 (dysbindin domain containing 1)
- PRELID3A (PRELI domain containing 3A)
- NXPH3 (neurexophilin 3)

Decreased expression (94):
- TAOK1 (TAO kinase 1)
- SAMD9 (sterile alpha motif domain containing 9)
- IFT54 (intraflagellar transport 54)
- IL17RB (interleukin 17 receptor B)
- ADAMTS20 (ADAM metallopeptidase with thrombospondin type 1 motif 20)
- TUBA4B (tubulin alpha 4b)
- EYA3 (EYA transcriptional coactivator and phosphatase 3)
- ROBO3 (roundabout guidance receptor 3)
- PCDHA5 (protocadherin alpha 5)
- ABCC6 (ATP binding cassette subfamily C member 6)
- OSR2 (odd-skipped related transciption factor 2)
- MGP (matrix Gla protein)
- CASP5 (caspase 5)
- TPCN1 (two pore segment channel 1)
- C3AR1 (complement C3a receptor 1)
- OR2F1 (olfactory receptor family 2 subfamily F member 1)
- KCNJ12 (potassium inwardly rectifying channel subfamily J member 12)
- KANSL1L (KAT8 regulatory NSL complex subunit 1 like)
- CASZ1 (castor zinc finger 1)
- PLD2 (phospholipase D2)
- PREX2 (phosphatidylinositol-3,4,5-trisphosphate dependent Rac exchange factor 2)
- TUBA3D (tubulin alpha 3d)
- CNN1 (calponin 1)
- DAGLA (diacylglycerol lipase alpha)
- ASTN1 (astrotactin 1)
- NTSR1 (neurotensin receptor 1)
- CPNE7 (copine 7)
- GRTP1 (growth hormone regulated TBC protein 1)
- RPP25 (ribonuclease P/MRP subunit p25)
- ARHGEF16 (Rho guanine nucleotide exchange factor 16)
- SIRT6 (sirtuin 6)
- HIRA (histone cell cycle regulator)
- DMTN (dematin actin binding protein)
- SLC6A20 (solute carrier family 6 member 20)
- CFAP45 (cilia and flagella associated protein 45)
- TFAP4 (transcription factor AP-4)
- PTPN6 (protein tyrosine phosphatase non-receptor type 6)
- CCDC198 (coiled-coil domain containing 198)
- PDE6C (phosphodiesterase 6C)
- EXD3 (exonuclease 3'-5' domain containing 3)
- BTF3P11 (basic transcription factor 3 pseudogene 11)
- MNT (MAX network transcriptional repressor)
- H3C3 (H3 clustered histone 3)
- IQSEC2 (IQ motif and Sec7 domain ArfGEF 2)
- ADAM23 (ADAM metallopeptidase domain 23)
- ARHGEF38 (Rho guanine nucleotide exchange factor 38)
- PKD1L1-AS1 (PKD1L1 antisense RNA 1)
- IBA57 (iron-sulfur cluster assembly factor IBA57)
- ODF2 (outer dense fiber of sperm tails 2)
- SLC34A2 (solute carrier family 34 member 2)
- PLAG1 (PLAG1 zinc finger)
- SPTBN2 (spectrin beta, non-erythrocytic 2)
- CLUHP3 (CLUH pseudogene 3)
- ATP8B2 (ATPase phospholipid transporting 8B2)
- SLC16A6 (solute carrier family 16 member 6)
- ZNF749 (zinc finger protein 749)
- OSBP2 (oxysterol binding protein 2)
- PDE8B (phosphodiesterase 8B)
- LIME1 (Lck interacting transmembrane adaptor 1)
- KIAA0319L (KIAA0319 like)
- PRSS22 (serine protease 22)
- ADAM2 (ADAM metallopeptidase domain 2)
- NPVF (neuropeptide VF precursor)
- OR1D2 (olfactory receptor family 1 subfamily D member 2)
- RAPSN (receptor associated protein of the synapse)
- FBXO31 (F-box protein 31)
- KLF13 (KLF transcription factor 13)
- RIBC2 (RIB43A domain with coiled-coils 2)
- ZNF549 (zinc finger protein 549)
- LIMS2 (LIM zinc finger domain containing 2)
- CTDP1 (CTD phosphatase 1)
- ZNF446 (zinc finger protein 446)
- LY6D (lymphocyte antigen 6 family member D)
- THSD4 (thrombospondin type 1 domain containing 4)
- TIGD6 (tigger transposable element derived 6)
- TRIM9 (tripartite motif containing 9)
- MMRN2 (multimerin 2)
- MCTP1 (multiple C2 and transmembrane domain containing 1)
- NPFFR1 (neuropeptide FF receptor 1)
- NACA2 (nascent polypeptide associated complex subunit alpha 2)
- C1orf105 (chromosome 1 open reading frame 105)
- TCTN2 (tectonic family member 2)
- PLCB3 (phospholipase C beta 3)
- PDK4 (pyruvate dehydrogenase kinase 4)
- RPGRIP1L (RPGRIP1 like)
- BIK (BCL2 interacting killer)
- DEPTOR (DEP domain containing MTOR interacting protein)
- ARHGEF26 (Rho guanine nucleotide exchange factor 26)
- IFT140 (intraflagellar transport 140)
- FAM120C (family with sequence similarity 120 member C)
- ANP32A-IT1 (ANP32A intronic transcript 1)
- TAGLN (transgelin)
- BMP15 (bone morphogenetic protein 15)
- OLFML2A (olfactomedin like 2A)

Set: propylthiouracil-4076
